Organism: Mus musculus
Source: Enrichr library SysMyo Muscle Gene Sets
Set type: genes differentially expressed in disease samples or models against controls
Resource: http://sys-myo.rhcloud.com/

Down-regulated or lower (174):
1110038F14Rik, 2200002D01Rik, Acads, Acadvl, Acin1, Aco2, Acp5, Acss1, Acta2, Adgrl2, Agt, Ahsa1, Akt1s1, Alas1, Alpk2, Ampd2, Ankrd1, Ankrd28, Anxa5, Aplnr, Apmap, Arf5, Arhgdia, Atp1b4, Atp5f1a,
Atp5f1d, Atxn10, Bag3, Bckdk, Capns1, Carhsp1, Cav1, Ccdc85b, Cd1d1, Ces1f, Ciapin1, Cidea, Cldn5, Cluh, Col15a1, Col4a1, Col4a2, Col6a2, Cox6a1, Cox6a2, Cox6b1, Cpne2, Cpt2, Crip2, Ctdsp1,
Ctsd, Ctsf, Cyc1, Cytl1, Dctn1, Dhrs11, Dipk1b, Dlst, Dpp3, Dsp, Egr1, Elovl6, Ero1b, Esam, Ets2, F11r, Fah, Fgfrl1, Flnc, Frat2, Gpi1, Gstm1, Gstt1, Gys1, H2-D1,
H2-K1, Hadh, Hemk1, Htatip2, Igfbp4, Inppl1, Ip6k1, Itgb1bp2, Itgb4, Klhl22, Klhl30, Lipe, Lrp10, Lrrc61, Lynx1, Maged1, Mcat, Mfn1, Mief2, Mipep, Mlycd, Psap, Mustn1, Nbas, Ndufa8,
Ndufs7, Necap2, Notch3, Cnp, Npr2, Nrarp, Ogdh, Pacsin3, Pcbp4, Pcdh1, Pcnt, Pdgfb, Pdk4, Perm1, Pex14, Pfkm, Pkp1, Plekhh3, Plin2, Plin5, Plk2, Plxnd1, Pnpla2, Rbp7, Ppme1,
Prkar1a, Ptms, Ptpn3, Pxdn, Qdpr, Rab1b, Rab3a, Rab3d, Ralb, Ramp2, Rap1gap2, Rfx2, Rgp1, Rrad, Samm50, Scn1b, Scn4b, Sdc1, Sdha, Septin9, Sh3bgrl3, Shmt2, Slc25a1, Slc25a34, Slc36a2,
Slc39a11, Slc3a2, Sox18, Sptan1, Sqstm1, Strn4, Supt5, Sytl2, Tagln, Tie1, Tlcd3b, Tln1, Tmem52, Tnfaip2, Traf3, Tubb2a, Txn2, Txndc12, Ucp1, Ucp3, Ufsp1, Uqcrc1, Vwa8, Zfp385a

Gene list: MGS1400 Murine muscle 4d post treatment TLR4 agonist Alum v control PBS treated GSE43373
Study: GSE43373
